Gene list: BRD-K08433493
Species: Homo sapiens
Database: Harmonizome dataset LINCS L1000 CMAP Chemical Perturbation Consensus Signatures
Set type: small molecule perturbation
Association: gene-small molecule associations by differential expression of gene following small molecule perturbation
Measurement: gene expression by L1000 assay

Increased expression (168):
HSPA6, CHORDC1, BAG3, DNAJB4, HSPH1, DNAJB9, HSPA5, HSPE1, CACYBP, RIOK3, DNAJB1, DDIT4, RSRC2, NFIL3, ARMCX3, HSPA13, HERPUD1, HAND1, RSL24D1, ATP6V1G1, MAP1LC3B, HBP1, PPP1R15A, TSC22D3, DNAJB6,
CD164, NEFM, DPM1, RAB1A, SERPINB8, COQ10B, YPEL5, ATF3, KRT75, TIMP3, SERINC1, MRPL18, ISCU, DSTN, IKZF5, ZC3H15, CD55, PDIA4, LAPTM5, JMJD6, IFNGR1, ATP6V1C1, PRNP, SERP1, UBE2B,
MEG3, HSPA9, HSP90AA1, LGALS4, OSBPL1A, TPT1, AHSA1, SPAG9, HSPA4L, NUPR1, MCFD2, MLLT11, RHOH, OSER1, PLA2G4C, SEL1L, BCAS2, UBE2H, GEM, RBM39, NGFR, PAPSS2, PRSS12, NAA35, DNAJA1,
FHL1, SSR3, IFRD1, MAGOH, KLF4, BTG1, ZFP36, BNIP3L, CDH11, RBBP5, PDLIM3, KLHL21, COPB1, ELL2, CANX, CHMP5, PJA2, AGTPBP1, RGS2, ERP44, ALDH2, HSP90B1, HIPK1, NTRK1, TRA2A,
ASNS, IER5, SLC28A3, SELENOF, CYB5R4, ABHD3, ELF1, RAB40B, CYB5R1, AKR1B10, CALD1, AHR, MYL12A, CBX4, MCM2, PKIA, RAB7A, CTH, SH3BGR, AZIN1, MLF1, TMED5, IL36RN, PDCD10, CCDC28A,
MXD1, NKRF, UBB, PDIA6, MBNL2, RB1CC1, THBD, NR4A3, MOAP1, RNASE6, GLRX, DNAJC3, KDM6B, FN1, XBP1, GH1, CDK2AP2, STAM, RPL9, CDKL3, TMEM50B, PLEKHF2, ZNF394, CYP17A1, LAIR1,
MOB4, TOMM20, CD69, CHMP1B, IDI1, SLBP, PRPH, CEBPB, CHP1, KRT9, USPL1, HSPA4, FAM163A, TM6SF1, TMEM230, ABCA8, ATF6, SPTBN1

Decreased expression (244):
INTS5, CCNF, TGFBRAP1, DDX23, KIF18B, ZNF672, TACC3, ZBED1, MRM2, GEMIN4, PHLDB1, MRM1, DNAJB12, HOXA10, IL12B, SNRNP35, PTPN18, ESPL1, KLHL22, ZNF613, FOXM1, LBR, AGO1, C11orf68, RCC1L,
NOTCH2, NCKIPSD, TMEM177, SYNRG, CTPS1, HNRNPD, ZNF282, MYBL1, XYLT2, PHF10, CTPS2, ZMYM3, FAM111A, PLEKHG3, FEN1, CTDSP1, EIF2B4, SRF, SLC61A1, CHAF1A, FASTKD4, JADE2, ERBB2, CDC25A, LCMT2,
NF2, CSTF1, UBE2Z, POLD3, KNOP1, H2BC21, MTG1, UBE2C, HNRNPUL1, BRD9, NLRX1, DOLK, MSL1, POLA2, IMPDH2, SMARCD1, MDC1, SKIC2, SLC25A6, PA2G4, THOC5, MTMR1, SPATA20, DKC1, ZNF839,
LMNB2, C3orf36, VPS4A, CDH9, MAP3K4, PGAP2, DROSHA, ANP32B, DCAF8, ZBTB22, DHX30, NCAPD3, NUDCD3, SMAD3, FASLG, ZFP64, NSD1, ADO, ARHGAP11A, C5orf15, PHB2, PIMREG, IFI35, ZBTB14, ARFGAP2,
RNF8, SPDL1, NAP1L4, TOP3A, EXO5, GTSE1, MYO19, MCM7, TMED1, DNPH1, ICMT, IFNW1, NDUFS6, SCRN1, SLC11A2, CNP, IDH3G, AURKB, ARHGAP1, VOPP1, NCR1, LANCL2, INTS15, PICK1, XPA,
CTCF, EIF3B, TMEM109, PPP1R26, ZNF692, SERPINB6, TRIM68, SNAPC2, ZC3H14, SSRP1, TXNRD2, METTL13, KIFC1, PLK1, TRIM27, MAP6D1, GALE, HOXD9, FKBP10, C6orf47, MUL1, ZBED5, NELFE, UMPS, SEMA4C,
ZNF318, ZBTB3, ZMIZ2, USP22, ZNF629, MZT2A, HAVCR1, SUOX, TTC4, POLD2, TLE2, EXOSC7, CASC3, MCMBP, CFAP43, HPS6, CLBA1, MIOS, CNDP2, ZNF764, KCNC2, SLC48A1, NANOG, THAP7, NELFB,
KCND1, ETV4, SORBS3, FBXW4, PSME3, ZNF358, ACP2, ZCCHC24, FAAP100, ZNF492, NFYC, KIR2DS4, SETDB1, ALPI, BARD1, NAT10, TEAD4, CRTC3, CBX3, GPR171, TLE6, C1orf216, PTBP1, ZNF234, TBL1X,
BMP1, TNIP3, MTNAP1, CNNM3, MEPCE, DPPA4, EML3, LARS2, PPIL2, TBL3, TMEM223, GFOD3P, KLRF1, ZNF41, PACSIN3, APEX2, NUDT1, MAP3K6, PPP2R2D, ZNF180, PGAP3, TMPRSS15, EHMT2, ZSCAN16, MCM3,
PEX10, CLOCK, MPRIP, EIF4ENIF1, SMARCA4, USP49, RABGGTA, NECTIN2, GSC2, H2BC13, NAGLU, BRD3, MBD3, ZFYVE16, PDX1, TOR3A, DTYMK, RHBDF1, MTOR
